Set: Oleic acid_NCI-H2030
Species: Homo sapiens
Database: Harmonizome dataset Tahoe Therapeutics Tahoe 100M Perturbation Atlas
Description: Oleic acid perturbation in NCI-H2030 cell line (Tahoe Therapeutics)
Set type: drug perturbation
Association: gene-drug perturbation associations by differential expression of gene following drug perturbation
Measurement: gene expression by RNA-seq

Increased expression (100):
- ROBO2 (roundabout guidance receptor 2)
- FTH1 (ferritin heavy chain 1)
- GAPDH (glyceraldehyde-3-phosphate dehydrogenase)
- PITPNC1 (phosphatidylinositol transfer protein cytoplasmic 1)
- THSD4 (thrombospondin type 1 domain containing 4)
- PDE4D (phosphodiesterase 4D)
- AKAP12 (A-kinase anchoring protein 12)
- DOCK4 (dedicator of cytokinesis 4)
- CMIP (c-Maf inducing protein)
- SAMD4A (sterile alpha motif domain containing 4A)
- IGFBP3 (insulin like growth factor binding protein 3)
- ERO1A (endoplasmic reticulum oxidoreductase 1 alpha)
- FNDC3B (fibronectin type III domain containing 3B)
- AHNAK (AHNAK nucleoprotein)
- SVIL (supervillin)
- UBASH3B (ubiquitin associated and SH3 domain containing B)
- FAM107B (family with sequence similarity 107 member B)
- PLOD2 (procollagen-lysine,2-oxoglutarate 5-dioxygenase 2)
- DYNC1H1 (dynein cytoplasmic 1 heavy chain 1)
- EEF2 (eukaryotic translation elongation factor 2)
- FMNL2 (formin like 2)
- MYOF (myoferlin)
- KYNU (kynureninase)
- VIM (vimentin)
- EGFR (epidermal growth factor receptor)
- TRIO (trio Rho guanine nucleotide exchange factor)
- TBC1D8 (TBC1 domain family member 8)
- FLNB (filamin B)
- SIPA1L1 (signal induced proliferation associated 1 like 1)
- ARHGAP26 (Rho GTPase activating protein 26)
- CYP1B1 (cytochrome P450 family 1 subfamily B member 1)
- DOCK5 (dedicator of cytokinesis 5)
- LPP (LIM domain containing preferred translocation partner in lipoma)
- GBE1 (1,4-alpha-glucan branching enzyme 1)
- DST (dystonin)
- ATXN1 (ataxin 1)
- ASPH (aspartate beta-hydroxylase)
- LDHA (lactate dehydrogenase A)
- SMOC1 (SPARC related modular calcium binding 1)
- MCL1 (MCL1 apoptosis regulator, BCL2 family member)
- EXT1 (exostosin glycosyltransferase 1)
- PTPRM (protein tyrosine phosphatase receptor type M)
- AGAP1 (ArfGAP with GTPase domain, ankyrin repeat and PH domain 1)
- SHANK2 (SH3 and multiple ankyrin repeat domains 2)
- STC1 (stanniocalcin 1)
- PYGL (glycogen phosphorylase L)
- P4HB (prolyl 4-hydroxylase subunit beta)
- SOD2 (superoxide dismutase 2)
- MACF1 (microtubule actin crosslinking factor 1)
- S100A6 (S100 calcium binding protein A6)
- NRG1 (neuregulin 1)
- VPS13B (vacuolar protein sorting 13 homolog B)
- MAML3 (mastermind like transcriptional coactivator 3)
- LOC112694756 (uncharaterized LOC112694756)
- OSMR (oncostatin M receptor)
- GLIS3 (GLIS family zinc finger 3)
- ASAP1 (ArfGAP with SH3 domain, ankyrin repeat and PH domain 1)
- ARIH1 (ariadne RBR E3 ubiquitin protein ligase 1)
- HSP90AB1 (heat shock protein 90 alpha family class B member 1)
- SPTBN1 (spectrin beta, non-erythrocytic 1)
- USP34 (ubiquitin specific peptidase 34)
- IER3 (immediate early response 3)
- CXCL8 (C-X-C motif chemokine ligand 8)
- PHLDB2 (pleckstrin homology like domain family B member 2)
- BIRC6 (baculoviral IAP repeat containing 6)
- CUX1 (cut like homeobox 1)
- EHBP1 (EH domain binding protein 1)
- PTPRJ (protein tyrosine phosphatase receptor type J)
- SNX14 (sorting nexin 14)
- UTRN (utrophin)
- NFAT5 (nuclear factor of activated T cells 5)
- EIF4G3 (eukaryotic translation initiation factor 4 gamma 3)
- ITGA2 (integrin subunit alpha 2)
- PFKFB3 (6-phosphofructo-2-kinase/fructose-2,6-biphosphatase 3)
- ACTN1 (actinin alpha 1)
- AGO2 (argonaute RISC catalytic component 2)
- STAT3 (signal transducer and activator of transcription 3)
- NF1 (neurofibromin 1)
- RAD51B (RAD51 paralog B)
- GRAMD1B (GRAM domain containing 1B)
- RERE (arginine-glutamic acid dipeptide repeats)
- MTHFD1L (methylenetetrahydrofolate dehydrogenase (NADP+ dependent) 1 like)
- MYO1E (myosin IE)
- JMJD1C (jumonji domain containing 1C)
- IMMP2L (inner mitochondrial membrane peptidase subunit 2)
- FOS (Fos proto-oncogene, AP-1 transcription factor subunit)
- HIVEP2 (HIVEP zinc finger 2)
- FLNA (filamin A)
- ELL2 (elongation factor for RNA polymerase II 2)
- NEBL (nebulette)
- BASP1 (brain abundant membrane attached signal protein 1)
- ASH1L (ASH1 like histone lysine methyltransferase)
- EFNA5 (ephrin A5)
- HERC4 (HECT and RLD domain containing E3 ubiquitin protein ligase 4)
- NDRG1 (N-myc downstream regulated 1)
- GLG1 (golgi glycoprotein 1)
- KCNMA1 (potassium calcium-activated channel subfamily M alpha 1)
- ACTG1 (actin gamma 1)
- BICC1 (BicC family RNA binding protein 1)
- YWHAZ (tyrosine 3-monooxygenase/tryptophan 5-monooxygenase activation protein zeta)

Decreased expression (100):
PM20D1, RTN4, WDR43, RPS12, TFPI2, PTMA, RBM39, USP3, YBX3, RPS2, PTP4A1, NPM1, PFDN2, PSMD14, MIS18BP1, BCLAF1, EIF3H, RAD21, CYRIB, CCNL1, RHEB, HNRNPH1, SLC2A3, RPL37A, KHDC4,
EIF1, NAMPT, RBM25, ZNF292, TRA2B, HNRNPU, TFG, NOP58, TAF1D, PPP2R2A, AP2B1, CALM2, TMSB10, TOP2A, PNISR, RPS29, ATP5F1B, RPS21, DHX15, RPS3, RPL5, WTAP, RPS25, RPL7, FGB,
DHX9, CTNNB1, AREG, ILF2, CAPZA2, RBM8A, PSMA3, HBS1L, RPL36, RNF145, HIF1A, NUP58, STAM, VAPA, PSMC6, SYNCRIP, MORF4L1, RFWD3, RPL23, ANLN, ECT2, MATR3, ARPP19, MARCHF6, PRPF39,
PLEKHB2, ADAM9, RPL9, SF1, HNRNPDL, HNRNPH3, TPX2, UQCRB, PRPF40A, RPS27A, QKI, LUC7L3, IST1, UBE2D3, NUP153, BTAF1, OLA1, WBP11, SCAF4, EIF3E, ADAM17, SRSF11, CMC2, PPP3CA, SRSF5
